Perturbed factor: Dnmt3b (DataSet_11_242)
Species: Mus musculus
Database: KnockTF
Method: differential expression after knockdown or knockout of a transcription factor or cofactor; direction is not given

Most changed genes, in the source's order (200):
Gm3086, Syce1l, Il4i1, Pcdha2, Pcdha3, Pcdha1, Mir1306, Pcdhac1, Pcdha6, Pcdha8, Klra22, Klra15, Pira11, Mir295, Mir147, Snora24, Mir1893, Naip7, Pira1, Atp6v0c-ps2, Btg3, Pira4, Rplp2-ps1, Amd2, Adora1,
Raet1b, Plxnb3, Gm5512, Gm6225, Rilp, P2ry13, Pcdha4, H2-Q9, Mir678, Gm8817, Lrrtm1, Cd5l, Sash3, Ugt1a6a, Gm10778, Slc1a7, 4933439K11Rik, Drd4, Cimap1b, Hsd11b1, Plscr2, Pglyrp1, Pappa2, Sim2, Art3,
Tspan32, Tnn, Clxn, Snord52, Or6x1, Slc3a1, Tmem140, Grm5, Hs3st5, Myl1, Cpa6, Fscn2, Ly6g6c, Snora34, Hoxa13, Nipal2, Pkd2l1, Has1, Lum, Rarres1, Asb2, Pde1a, Lingo2, C1qtnf5, Serpina3f,
Hsd17b3, Kcng3, Lhx4, H60c, Pate4, Ccr4, D930020B18Rik, Glp1r, C130050O18Rik, Cntnap4, Zmynd12, Gm4841, AF067063, Nts, Gm9767, Gm8709, Tmem139, Ikzf3, 9430060I03Rik, Mmp1b, Krt14, 4632428C04Rik, 2610203C22Rik, AI182371, Npas2,
Cd28, Fmo2, Asb14, Clcn1, Dusp15, S100a14, Frmd3, Mybphl, Gng8, Pnma1, C330013E15Rik, Pde3a, Amd1, Gm3143, Scn9a, Mir5114, Evi2b, Sybu, 5730420D15Rik, Kctd14, F10, Gm19589, Pax9, Tnnc2, Pkdrej,
Slc6a19, Gm3230, 5830418P13Rik, Tex12, Mir1901, Gm6602, Pla2g4f, Slc5a10, Dbil5, 9430069I07Rik, Gal, Trim69, Tas1r3, Ccr10, Kcnk10, Lrrtm2, Gje1, Casp14, B930059L03Rik, Oxct2a, Pcdhb18, Sowaha, Clrn1, Rgs7, Tslp,
Grid2, Dlx4, Rhoj, Hey2, Ppp1r36, Slc16a8, Pcdh20, Ppef1, Pnmt, Kcna1, Cst6, 9430018G01Rik, Trpc6, Tomm20l, Gm10007, Zp3r, Kcna4, Nlrp12, Mir1982, Gsx2, Akr1c18, Csl, Spmap1, A330049N07Rik, Gpr151,
Htr1b, 4833418N02Rik, Fgf2, Nipal4, 5730522E02Rik, Zfp781b, Gm15091, 1700028K03Rik, Ntm, 1700010I14Rik, Nlrp4a, Gm19619, Rasl10a, Slc5a12, Irx4, 4930528A17Rik, Btla, Naip6, Insl3, Mir5122, Ivl, Slc39a5, 4931408D14Rik, Scg2, BC048644
